Organism: Mus musculus
Source: Enrichr library RNAseq Automatic GEO Signatures Mouse
Set type: genes differentially expressed between conditions of a GEO RNA-seq study

Up-regulated or higher (250):
Abca9, Abcb1b, AC133103.1, AC168977.1, Acat1, Acer3, Aco2, Acot7, Akr1a1, Aldh9a1, Anapc11, Angptl2, Ap1s1, Apba1, Aph1a, Arhgdia, Arhgef10l, Atf6b, Atic, Atp1a1, Atp5f1a, Atp5f1d, Atp5mc2, Atp5mc3, Atp5po,
B3glct, Bad, Bak1, BC064078, Bphl, Bub1b, Cacna1f, Calr, Canx, Cd163, Cdkn1a, Chchd1, Chd9, Cln6, Cndp2, Cnih1, Cnpy3, Colec12, Colgalt1, Cope, Cox5a, Cox5b, Cracr2b, Cryl1, Cs,
Ctc1, Ctsa, Ctsz, Cttnbp2nl, Cuta, Dbi, Ddost, Dglucy, Dolpp1, Dpy19l1, Ece2, Echs1, Eif3l, Emc1, Eri3, Ext2, Fads1, Fbxo6, Fkbp1a, Frmd4b, Fzd10, Fzd2, Galk2, Gamt, Gba1,
Gcat, Gcsh, Glb1, Gm11249, Gm6264, Gps1, Gsto1, Gusb, H1f0, Hadh, Higd2a, Hoxa1, Hoxa10, Hoxa7, Hoxb13, Hoxb2, Hpgd, Hpse, Hsd17b12, Hsp90ab1, Hspbp1, Hyou1, Ifi30, Igf2bp3, Igsf8,
Il3ra, Isyna1, Itga5, Itgb5, Itpripl1, Kdelr2, Klhdc3, Klhl41, Lamp1, Lgals1, Limk1, Lix1l, Lrp5, Lrpap1, Lrrc59, M6pr, Manf, Mecr, Met, Mfge8, Mfsd1, Mfsd11, Mmd, Mrpl12, Mrpl28,
Mrpl4, Mrpl54, Mrps24, Mrps28, Mt1, Mydgf, Myo7a, Naa38, Naga, Nans, Ncbp2as2, Nckipsd, Ncln, Ndufa10, Ndufa12, Ndufa9, Ndufb8, Ndufs2, Ndufv2, Nectin2, Nfix, Nhp2, Niban2, Nme2, Npc2,
Nrp2, Nrros, Nt5dc2, Nudt16l1, Nxpe5, Ogg1, Ola1, Olfm1, Osbpl3, Ostc, P2rx7, P4ha1, P4hb, Paqr4, Pdia6, Pepd, Phpt1, Pigt, Plbd2, Pld4, Plod1, Plpp2, Pofut2, Prdx1, Prdx4,
Prkar1b, Prrc1, Psma4, Psma5, Psmb2, Psmb4, Psmd3, Psmd8, Pycard, Rab7b, Rai14, Rasa4, Rasgrf2, Renbp, Rgs10, Ripk3, Rnh1, RP24-560O24.2, Rpl10, Rpn2, S100a10, S1pr2, Scand1, Scarb1, Scpep1,
Sdf2l1, Sdhc, Sdhd, Selenbp1, Selenoh, Sf3b5, Sh3bgrl3, Sigmar1, Siva1, Slc25a3, Slc25a5, Slc35b1, Slc35c1, Slc35h1, Slc36a1, Snd1, Snrpb, Snrpf, Spr, Srsf9, Ssr2, Ssr4, St6galnac6, Stom, Sult1c1,
Swi5, Tagln2, Tifab, Timm50, Tln2, Tm9sf4, Tmbim1, Tmem109, Tmt1a, Tnfsf12, Tnfsf9, Tns4, Tspan31, Tspo, Tubb6, Txn2, Ufc1, Uggt1, Uqcc2, Uqcr10, Uqcrc1, Uqcrq, Vps26c, Vxn, Zfp385a

Down-regulated or lower (250):
Acap1, Acot6, Acvr2a, Akap12, Ankrd12, Apoe, Apol7e, Arhgap4, Arid4b, Armcx2, As3mt, Atp1b2, AW549877, Baz2b, C1galt1, Ca1, Card6, Ccl5, Cd226, Cd24a, Cd3d, Cd3e, Cd3g, Cd7, Cd8a,
Cd8b1, Cd96, Cecr2, Cfap119, Chit1, Clk1, Clnk, Cma1, Cmya5, Col5a3, Cpm, Csrp3, Ctla2a, Cyfip2, Cyp11a1, Cyp7b1, Dapk2, Dapl1, Dcaf6, Dennd3, Dmtf1, Dock7, Ear1, Ear6, Ebf1,
Ehd2, Eml5, Entpd5, Eomes, Erc1, Esco1, Eya1, F2r, F2rl2, Fam110c, Fbxo30, Fhl2, Foxp3, Fzd6, Gadd45a, Gata3, Gdf3, Gdi1, Gm16042, Gm2163, Gm45062, Gm8848, Gnb4, Golm2, Gpcpd1,
Gprin3, Grb10, Gzma, Gzmk, H2-Q10, Herc3, Hip1r, Hrh4, Hs3st1, Hsd3b2, Icos, Ifitm10, Ift70a1, Ift70b, Igf2r, Igfbp7, Ighe, Ighv1-47, Ighv1-62-2, Ighv10-3, Ighv13-2, Ighv14-4, Ighv3-1, Ighv5-12, Igkc,
Igkv5-37, Igkv5-39, Igkv8-18, Igkv8-34, Ikzf2, Il7r, Iqsec1, Itga2, Itga2b, Itk, Jak2, Kctd12b, Kctd17, Kdm5b, Khdrbs3, Klhl14, Klhl4, Klra1, Klra4, Klra6, Klra7, Klra8, Klra9, Klrb1a, Klrb1c,
Klrc1, Klrc2, Klrd1, Klre1, Klrg1, Klri2, Lat, Ldhd, Lef1, Lime1, Lipo3, Lrif1, Lrrk2, Lrrn3, Lypd6b, Lysmd2, Manea, Mansc1, Map4k2, Map9, Mcoln3, Mcpt4, Mcpt8, Mdm4, Mrgprb1,
Mterf2, Ncald, Ncr1, Nedd4, Niban3, Ear2, Nrgn, Nsg2, Optn, Or51ab3, Pacsin1, Pcmtd1, Perp, Pip5k1b, Pir, Pitpnc1, Plod2, Pnisr, Pon3, Prg2, Prkca, Prkcq, Prss34, Ptpn21, Rapgef6,
Rbbp9, Reln, Rnf144a, Rnf167, Rpgrip1, Rragd, Rrm2b, Rsbn1l, Rtl8a, Rtl8b, S1pr4, Samd3, Satb1, Scai, Septin1, Serpinb6b, Sh2d1a, Sipa1l1, Slain1, Slc25a53, Slc28a2, Slc30a4, Slc38a7, Slc49a3, Slc67a2,
Sorcs2, Spib, St3gal6, Stap1, Stat4, Supt20, Syde1, Syne2, Sytl2, Sytl3, Tab3, Tapt1, Tdrp, Tgfbr3, Themis, Tjp1, Tmlhe, Tmtc2, Tnik, Tpsb2, Trac, Trbc1, Trbc2, Trgc1, Trgc2,
Trgc4, Trib2, Trim12a, Trim5, Tspan6, Ttc39b, Ugcg, Vcam1, Vill, Vipr1, Vpreb3, Xcl1, Xk, Xlr4a, Xlr4b, Zeb1, Zfp286, Zfp354b, Zfp488, Zfp507, Zfp677, Zfp949, Zmym2, Zmynd11, Zrsr2-ps1

Gene list: Cdk6 Direct Target Nup98-Fusion-Protein-Driven GSE134784 5
Study: GSE134784
